# CRCGN012_HEPG2_24H:N01

Organism: Homo sapiens
Source: Harmonizome dataset Carcinogenome Chemical Perturbation Carcinogenicity Signatures
Set type: small molecule perturbation
Association: gene-small molecule perturbation associations by differential expression of gene following small molecule perturbation
Measurement: gene expression by L1000 assay

1,2-dibromoethane 39.2 um perturbation at 24 h in HEPG2 (Carcinogenome)

Increased expression (18):
- CSK (C-terminal Src kinase)
- CHN1 (chimerin 1)
- ATP11B (ATPase phospholipid transporting 11B (putative))
- LYN (LYN proto-oncogene, Src family tyrosine kinase)
- NOTCH1 (notch receptor 1)
- PPARG (peroxisome proliferator activated receptor gamma)
- STAP2 (signal transducing adaptor family member 2)
- CBR3 (carbonyl reductase 3)
- GSTZ1 (glutathione S-transferase zeta 1)
- CCNF (cyclin F)
- RNPS1 (RNA binding protein with serine rich domain 1)
- NPDC1 (neural proliferation, differentiation and control 1)
- DIPK1A (divergent protein kinase domain 1A)
- GPATCH8 (G-patch domain containing 8)
- ABCC5 (ATP binding cassette subfamily C member 5)
- RPS6KA1 (ribosomal protein S6 kinase A1)
- LPAR2 (lysophosphatidic acid receptor 2)
- SNAP25 (synaptosome associated protein 25)

Decreased expression (17):
- LDHD (lactate dehydrogenase D)
- ZNF586 (zinc finger protein 586)
- HERPUD1 (homocysteine inducible ER protein with ubiquitin like domain 1)
- DHRS7 (dehydrogenase/reductase 7)
- CASP7 (caspase 7)
- TM9SF3 (transmembrane 9 superfamily member 3)
- LSM6 (LSM6 homolog, U6 small nuclear RNA and mRNA degradation associated)
- ICAM3 (intercellular adhesion molecule 3)
- OXA1L (OXA1L mitochondrial inner membrane insertase)
- RRP12 (ribosomal RNA processing 12 homolog)
- LSM5 (LSM5 homolog, U6 small nuclear RNA and mRNA degradation associated)
- ERBB2 (erb-b2 receptor tyrosine kinase 2)
- SNX11 (sorting nexin 11)
- GNA11 (G protein subunit alpha 11)
- EGF (epidermal growth factor)
- DDIT4 (DNA damage inducible transcript 4)
- CAB39 (calcium binding protein 39)
